Gene set: BRD-K17497770_-666_ASC_24.0_h_10.0_um
Species: Homo sapiens
Database: Harmonizome dataset LINCS L1000 CMAP Signatures of Differentially Expressed Genes for Small Molecules
Set type: small molecule perturbation
Association: gene-small molecule associations by differential expression of gene following small molecule perturbation
Measurement: gene expression by L1000 assay

Increased expression (68):
- GPRC5A (G protein-coupled receptor class C group 5 member A)
- COL10A1 (collagen type X alpha 1 chain)
- CYB561 (cytochrome b561)
- GPX2 (glutathione peroxidase 2)
- CLEC2B (C-type lectin domain family 2 member B)
- KYNU (kynureninase)
- ADAT1 (adenosine deaminase tRNA specific 1)
- AMIGO2 (adhesion molecule with Ig like domain 2)
- CDC50B (cell division cycle 50 P4-ATPase accessory subunit B)
- ASNS (asparagine synthetase (glutamine-hydrolyzing))
- CREG1 (cellular repressor of E1A stimulated genes 1)
- SLC11A2 (solute carrier family 11 member 2)
- HLA-DQB1 (major histocompatibility complex, class II, DQ beta 1)
- HMOX1 (heme oxygenase 1)
- CCN2 (cellular communication network factor 2)
- PLPP2 (phospholipid phosphatase 2)
- ARHGAP32 (Rho GTPase activating protein 32)
- BAG3 (BAG cochaperone 3)
- MLLT11 (MLLT11 transcription factor 7 cofactor)
- PDGFA (platelet derived growth factor subunit A)
- CD24 (CD24 molecule)
- SPINK1 (serine peptidase inhibitor Kazal type 1)
- TGFBI (transforming growth factor beta induced)
- SFN (stratifin)
- 1060P11.3
- GDF15 (growth differentiation factor 15)
- SQSTM1 (sequestosome 1)
- GCLM (glutamate-cysteine ligase modifier subunit)
- CA2 (carbonic anhydrase 2)
- CXCL1 (C-X-C motif chemokine ligand 1)
- NETO2 (neuropilin and tolloid like 2)
- CXCL8 (C-X-C motif chemokine ligand 8)
- GOLM1 (golgi membrane protein 1)
- AKR1B10 (aldo-keto reductase family 1 member B10)
- SERPINB5 (serpin family B member 5)
- SLC3A2 (solute carrier family 3 member 2)
- MMP9 (matrix metallopeptidase 9)
- C1orf116 (chromosome 1 open reading frame 116)
- GOLT1B (golgi transport 1B)
- FCGBP (Fc gamma binding protein)
- GNLY (granulysin)
- HSPA1A (heat shock protein family A (Hsp70) member 1A)
- EGFR (epidermal growth factor receptor)
- PDE4B (phosphodiesterase 4B)
- TNFAIP6 (TNF alpha induced protein 6)
- LXN (latexin)
- S100P (S100 calcium binding protein P)
- S100A8 (S100 calcium binding protein A8)
- CHST15 (carbohydrate sulfotransferase 15)
- IL7R (interleukin 7 receptor)
- CADM1 (cell adhesion molecule 1)
- P3H2 (prolyl 3-hydroxylase 2)
- MMP1 (matrix metallopeptidase 1)
- SCNN1A (sodium channel epithelial 1 subunit alpha)
- SDC1 (syndecan 1)
- SOX11 (SRY-box transcription factor 11)
- SLC7A11 (solute carrier family 7 member 11)
- SERINC5 (serine incorporator 5)
- NID1 (nidogen 1)
- MSH6 (mutS homolog 6)
- ENAH (ENAH actin regulator)
- CSGALNACT1 (chondroitin sulfate N-acetylgalactosaminyltransferase 1)
- S100A7 (S100 calcium binding protein A7)
- IGHMBP2 (immunoglobulin mu DNA binding protein 2)
- CLEC5A (C-type lectin domain containing 5A)
- EIF5 (eukaryotic translation initiation factor 5)
- FOXF2 (forkhead box F2)
- BHLHE41 (basic helix-loop-helix family member e41)

Decreased expression (75):
TXNIP, CXCL12, SUCLG2, APOE, ANXA6, RIDA, CRYL1, ADIRF, CRYAB, NPY1R, BPHL, CYP51A1, PCK1, BNIP3L, LEPR, GPD1, ADIPOQ, SCD, EBP, ACACB, FERMT2, HLA-B, LSS, HADH, FASN,
DEFB1, KANK1, FAM30A, SEPTIN11, DBI, CHRDL1, ALDOC, SORBS1, PPP1R1A, LGALS1, GHR, IL6ST, FGFR3, FAM162A, EPB41L2, FHL1, PIPOX, CCN3, CYB5R3, LPL, PGM1, GLUL, NSDHL, GLDC, PXMP2,
HMGCS1, AQP1, GLYAT, PDLIM5, MAOA, FOLR1, FABP4, ITGA7, CEBPA, DUSP4, PEBP1, PECR, FZD4, GPX3, MSMO1, NISCH, CST3, RBP4, CIDEA, ACLY, DECR1, ADH1B, PLIN1, TIMP4, INSIG1
